# D10 Post-Microglia Depletion Non-Depleted GSE115447 1

Organism: Mus musculus
Source: Enrichr library RNAseq Automatic GEO Signatures Mouse
Set type: genes differentially expressed between conditions of a GEO RNA-seq study

Up-regulated or higher (250):
5330438D12Rik AA986860 Aif1 Amph Anxa3 Aoc3 Apaf1 Apoo-ps Arpc1b B230307C23Rik B2m BC051142 Bccip Bms1 Brk1 Bst2 Btf3 Btk C1qa C1qb C1qc C4b Capg Cavin2 Ccl5
Ccng2 Cd22 Cd52 Cdh3 Chi3l1 Clec7a Clip3 Cmpk2 Cnbd2 Cnih4 Cst7 Ctsh Ctss Cwc15 Cwc27 Dand5 Dhcr24 Dnajb4 Dnajc13 Dusp5 Echs1 Eid2 Eif1b Eif3a Eif5b
Endou Esf1 Fau Fcer1g Fcgr2b Fcgr4 Flnc Flrt3 Gbp6 Gfap Gins2 Glod4 Gm10076 Gm10108 Gm10327 Gm10409 Gm13033 Gm13092 Gm13340 Gm15039 Gm15042 Gm15043 Gm15045 Gm15427 Gm16439
Gm20708 Gm20716 Gm21596 Gm28036 Gm2897 Gm29164 Gm3020 Gm3173 Gm3248 Gm3252 Gm3383 Gm3468 Gm3488 Gm4149 Gm42845 Gm4332 Gm4459 Gm44911 Gm4617 Gm5641 Gm5776 Gm6043 Gm6210 Gm6505 Gm7334
Gm7536 Gm8174 Gm8206 Gm8281 Gm8325 Gm9794 Gng2 Gngt2 Gnl3 Gpr84 Grip2 Gtf2a1 Gtf2f1 Gucy2e H2-D1 H2-K1 H2-Q4 H2-Q6 H2-Q7 H2bc6 H4c16 Hars1 Hdgf Hexb Hirip3
Hpx Hrk Hspb1 Hvcn1 Ifi203 Ifi27 Ifi30 Ifit3 Ifit3b Ifitm3 Iho1 Il10ra Inafm1 Irgm2 Itgax Jrk Krt77 Lag3 Lca5l Lgals3bp Lgmn Lhfpl2 Llph-ps2 Lpcat2 Lrrc17
Ly6a Ly86 Ly9 Mis12 Mllt11 Moap1 Mpeg1 Mrps6 Msra mt-Nd6 Ncf1 Nfx1 Nipsnap1 Nlrc5 Nsmce1 Nup214 Oas1a Ogfr Ovgp1 Pank2 Parp12 Parp14 Parp9 Parvb Pdcd2
Pde6a Plce1 Pld4 Plin1 Pnpo Pole3 Polr2a Ppp1ccb Psmb7 Psmc3ip Psme1 Rbm8a Rnaset2b Rnf170 Rnf213 Rpl24 Rpl31-ps8 Rpl32 Rpl35a Rpl35rt Rpl36al Rpl37rt Rpl38 Rpl39 Rpl39-ps1
Rps13-ps2 Rps16-ps2 Rps2-ps10 Rps21 Rps23 Rps23-ps1 Rps25 Rps27 Rtraf Sall2 Serpine1 Sap130 Sgca Siglec1 Sin3a Slc14a1 Slfn8 Smc4 Snw1 Snx20 Spef1 Stat1 Tapbp Tbca Tent5c
Tgtp1 Timm8b Tma7-ps Tmem38b Tmsb4x Tnrc6b Trem2 Trim12c Trim30a Trmt112 Tsr2 Tyrobp Ube2l6 Ube2r2 Uba52 Uchl5 Unc93b1 Wdfy1 Ythdf2 Zbp1 Zc3h6 Zfc3h1 Zfp488 Zfp869 Zpr1

Down-regulated or lower (250):
A830018L16Rik, Abca2, Abca8a, Abhd17a, Acsbg1, Adamtsl5, AI413582, Aifm3, Amacr, Angptl2, Ano8, Apba3, Apex2, Apoo, Arfgef3, As3mt, Bcan, Bok, Btg3, Cacng7, Cacng8, Cald1, Capn10, Capn6, Carm1,
Cars1, Ccdc167, Ccdc17, Cd82, Cdh11, Cdk5rap2, Cdkn3, Cenpb, Chac1, Chid1, Col24a1, Col8a2, Cort, Cox8b, Cracd, Crocc, Cyb5r2, Cyp11a1, Dipk1b, Dlec1, Dleu7, Dlgap3, Dnase1l2, Dus3l, E2f7,
Ecrg4, Elapor2, Elmo3, Eps8l3, Espn, Evpl, Fbxl15, Fgf13, Filip1, Fjx1, Flna, Fut9, Gabrg2, Galnt2, Gdf1, Gdf10, Gldc, Cycs, Gm10359, Gm12671, Gm13301, Gm14391, Gm14399, Gm14434, Gm18609,
Gm20431, Gm20683, Gm3500, Gm4631, Gm4724, Gpr137, Gpr150, Gpr6, Gramd2a, Grin2c, Grm3, Gtf2h3, Gucy2g, Gulp1, Gys1, H2-T27, H2ac19, Haghl, Hapln1, Hdhd5, Hnrnpdl, Hr, Ide, Igf2, Ighmbp2,
Igsf8, Il33, Inha, Iqce, Iqschfp, Irf3, Iws1, Josd2, Kank4, Kcnt2, Kctd16, Khdrbs1, Kif5a, Klhl17, Krt18, Krt8, Lgr4, Lmnb1, Lpar1, Luzp2, Man2c1, Marchf2, Mboat1, Mcf2, Mdfic2,
Mertk, Mfge8, Mib2, Mmd, Mmp15, Mobp, Mroh7, Msc, mt-Nd3, Mtg2, Myh14, Myh2, Myo16, Myo18b, Myo9b, Nbeal1, Ndfip2, Nectin3, Cnp, Nrg1, Ntng2, Nudt3, Nwd1, Odad4, Olfm3,
Opalin, Pabpc5, Pcdh10, Pcdha11, Pcdhb16, Pcdhga7, Plch1, Plin3, Plk5, Plpp3, Plpp7, Plxnb3, Pnldc1, Pnpla6, Polr3e, Ppp1r36dn, Prelp, Prex2, Prlr, Prrg1, Psenen-ps, Ptn, Qng1, Raf1, Ramp3,
Ranbp3l, Rapgef4, Rec8, Rell2, Rfx1, Rgl2, Rmdn1, Robo3, S100a7a, Scnn1a, Sco2, Sema3b, Sema6b, Sema7a, Serpinb8, Sh3gl1, Shc3, Shmt2, Skp2, Slain1, Slc13a3, Slc27a1, Slc30a6, Slc35g1, Slc38a3,
Slc39a12, Slc39a13, Slc7a10, Slc7a3, Slitrk6, Smim10l1, Smpd4, Sox10, Spata31f1d, Sphk2, Spry3, Ssbp4, Stab1, Stac2, Svip, Syn3, Szt2, Tacr3, Tbc1d19, Tgfbr3l, Tmem102, Tmem121, Tmem229a, Tnfrsf23, Tnfrsf25,
Tnnc1, Tpd52l1, Trbc2, Trhr2, Trp53inp2, Tspan11, Ttc14, Ttr, Ubald1, Ube2a, Ugt8a, Vegfa, Vmn2r29, Vtn, Wscd1, Zdhhc23, Zfhx4, Zfp579, Zfp606, Zfp783, Zfp966, Zfp968, Zfp973, Zfp975, Zscan26

Study: GSE115447
